Silenced gene: ZBTB46
Species: Homo sapiens
Database: CM4AI KOLF21J CRISPRi Gene Perturbation Atlas, Harmonizome

Up-regulated genes (243):
ABCB10, ABCB11, ABHD1, ACADL, ACP4, ACSM5, ADAM19, ADGRF3, ADGRG3, AFAP1L1, AGBL1, ALLC, ALPK2, AMN, ANGPTL8, ANKRD34C, ANKRD63, ANO5, APOBEC3H, ARL6IP6, ARSF, ASB12, ATOH7, ATP13A5, AVPR1A,
BRDT, BSX, BTF3, C12orf43, C1orf141, C1QTNF9B, C7orf57, C9orf57, CABP2, CACNG3, CALHM5, CARNS1, CATSPERQ, CCDC107, CCL3L3, CCNL2, CCR3, CCR8, CDH19, CEACAM16, CEACAM21, CEP295NL, CHI3L1, CHI3L2, CHIT1,
CHPF, CMKLR1, CNKSR1, CPSF4L, CRYGA, CXCR2, CXorf65, CYP2C19, DBN1, DHH, DIP2A, DLK2, DMTN, DNER, DUSP10, DUSP29, DVL1, EFCAB3, EIF4A2, ELFN2, ENTPD3, EOMES, ESPNL, ETV2, EVPL,
FAM228A, FAM3B, FAM3D, FCER1A, FCN3, FGF19, FGFBP1, FGFBP2, FIS1, FPR1, FREM1, GABRA6, GADD45GIP1, GALP, GDPD3, GIMAP4, GMPPA, GOLGA6D, GPR162, GPR22, GPRC5D, GRIA2, GSTT2, H2BC1, H2BC3,
H3C6, HCAR1, HIGD1C, HTR3C, IER3IP1, IFNE, IGIP, IL16, IL18RAP, IL23A, IL37, IL40, IRGC, ISG20L2, KCNA5, KCNJ1, KIAA1210, KLHL10, KRT3, LAMB3, LOC124900192, LOC124906010, LORICRIN, LRP1, LRRC15,
LTBP3, MAGEB17, MAGIX, MAPK11, MCM2, MCTS2, METTL13, MINDY4B, MIXL1, MKRN3, MOV10L1, MPP4, MRPS30, MS4A13, MS4A4A, MSLN, MSX1, MTMR11, MYEOV, MYH7, MYNN, MYO1G, NABP2, NAPRT, NDUFA12,
NIPAL4, NLRC3, NOTO, NPBWR1, NR1I3, NRF1, NRP2, OC90, OPRK1, OPRL1, OR52A5, OR52P1, OVOL2, PATE4, PCDHA1, PCDHAC2, PCDHGA7, PDCD1LG2, PDHB, PDYN, PLEK2, PLGLB2, PLPP4, PLPP7, PMP22,
PNOC, PNPLA1, POU3F2, PPEF2, PPP1R3A, PPP1R3D, PRR12, PRR20G, PRSS54, PTH, PTK6, PTPN7, RAB8A, RBM46, RD3, RIIAD1, RLN3, RNASE6, RPRM, RPS27A, RSAD2, SEPTIN3, SHOX, SIL1, SLC22A11,
SLC25A11, SLC2A7, SLC32A1, SLC36A3, SLC6A20, SMIM22, SMIM39, SMPX, SNX25, SPARC, SPATA25, SPATA9, SPEM1, SPG21, SPINK4, SPINK9, STAT3, STUM, SYNJ1, SYT1, TBX1, TCAF2, TCF3, TGM4, TGM6,
TIPE2, TMEM125, TMEM270, TMEM276, TMEM45B, TPPP2, TRARG1, TRIM73, TSHZ1, TTLL2, TUBB8B, USP26, VAMP1, VPS8, VTA1, ZC3H11D, ZNF28, ZNF683
